Organism: Rattus norvegicus
Source: Enrichr library DrugMatrix
Set type: genes differentially expressed in rat or human cells and tissues after a compound
Resource: https://ntp.niehs.nih.gov/drugmatrix/

Up-regulated or higher (310):
A2m, Abhd14b, Acaa2, Acsl4, Acyp1, Afg3l2, Auh, Ak4, Akr1d1, Alad, Alb, Amfr, Ammecr1l, Anapc11, Ang, Apcs, Apoa1, Apoa2, Apoe, Araf, Arf4, As3mt, Asgr1, Asgr2, Asns,
Aspg, Atp5f1a, Atp5f1d, Atp5mc1, Atp5mf, Atp6v0b, Atp6v1f, Azgp1, Baat, Bola1, Bri3, Bsg, Btf3, Bzw1, C1s, C2, C3, C4bpa, C4bpb, C5h1orf50, Cars1, Cavin3, Ccdc47, Ccs, Cd302,
Cdh1, Cdo1, Cfi, Chd1l, Chmp5, Churc1, Cisd1, Cmbl, Cmpk1, Col18a1, Commd5, Cp, Cpb2, Cpt1a, Csde1, Cstb, Cth, Ctsl, Cxcl1, Cycs, Cyp3a18, Cyp3a23-3a1, Cyp51, Dazap1, Decr1,
Dgat2, Dnaja2, Dram2, Ebpl, Eef1b2, Eif2s1, Eif2s2, Eif4a1, Eif4ebp1, Emc3, Enpp2, Etf1, Etfb, Exosc4, Exosc5, F10, F5, Fabp7, Farsb, Fbp1, Fbxo9, Fetub, Fgb, Fmo5, Ftcd,
Gabarap, Gamt, Gars1, Gc, Gch1, Gchfr, Gclc, Gdi2, Gemin6, Glul, Glyatl2, Gnmt, Gnpnat1, Grhpr, Grpel1, Gspt1, Hacl1, Hadh, Hadhb, Hdip1, Herpud1, Hmgn1, Hnrnpf, Hnrnpk, Hoga1,
Hp, Hprt1, Hsd17b2, HSD3B, Hspa8, Icam1, Idi1, Igfbp2, Ipo7, Itih3, Itih4, Itpa, Ivns1abp, Jade1, Jtb, Klf9, Klkb1, Lamp1, Lamp2, Lamtor2, Lamtor4, Larp4b, Lcat, Lgals8, Lrp11,
Lrpprc, Lsr, Lurap1l, Mat1a, Mbl1, Mgmt, Minpp1, Mrpl17, Mrpl43, Mrpl53, Mrps12, Mrps25, Mrps35, Mtch2, Mtss1, Ndufa3, Ndufa5, Ndufb11, Ndufb7, Ndufb8, Ndufs2, Ndufs7, Nek6, Nifk, Ninj1,
Nipsnap1, Nit2, Nme2, Nob1, Nop53, Npm1, Nrbp2, Nsun2, Nudt4, Nupr1, Orm1, Osbpl9, Pacc1, Pacsin3, Papolb, Pbld1, Pcbp1, Pemt, Pigr, Pigu, Pkp2, Plbd2, Plg, Plpp2, Pold4,
Polg2, Ppcs, Ppm1a, Ppp1ca, Ppp2r1b, Prdx1, Prkd3, Proc, Psat1, Psma1, Psma2, Psma4, Psma6, Psmb7, Psmd3, Psph, Pum3, Pxmp2, Rab29, Rab3ip, Rad23b, Ran, Rarres2, Rbis, Rcl1,
Rdh7, Retreg1, Retsat, RGD1561181, RGD1563521, Rnf139, Rnls, Rpl23, Rpl32, Rpl39, Rps10, Rps11, Rps17, Rps19, Rps20, Rps3a, Rps8, Rpsa, Rraga, Sar1b, Sc5d, Scp2, Sec11a, Sephs2, Serpina10,
Serpina3m, Serpina3n, Serpina7, Serpind1, Serping1, Slc27a2, Slc2a2, Slc37a4, Slc38a3, Slc3a2, Slc66a2, Smim14, Snrnp25, Sod1, Spp2, Srm, St3gal6, Stap2, Stard10, Stat3, Stradb, Sult1e1, Tarbp2, Tars1, Tgoln2,
Timm10, Timm13, Timm23, Timm8a1, Tm4sf4, Tmbim6, Tmed2, Tmed9, Tmem147, Tmem176a, Tmem205, Tmem256, Tmt1a, Tor1a, Tpt1, Trappc6a, Trir, Uba2, Ube2g2, Ubl4a, Ubqln1, UGT1A6, Ung, Uqcrh, Urah,
Use1, Usf2, Usp5, Vegfa, Vps29, Vtn, Wdr12, Xylb, Yars1, Zfand6

Down-regulated or lower (290):
Cxcl9, Pmvk, Dapk1, Sumo3, Cxcl12, Sparc, Helz2, Slc39a8, RGD1564906, Arap1, Prdx2, Avpr1a, Cyp2c11, Slpi, Me1, Dusp3, Inhbe, Rbm8a, Bckdhb, Enpp1, Bkgd, Cdc42, Csad, LOC120101643, Ebp,
Tsku, Dusp2, C1qc, Pgk1, Ndufb10, Ldhal1, Kynu, Pdia5, Aadac, Tat, Acadl, Reep6, Sdf2l1, Arhgef19, Nedd8, Tollip, Zfp36l1, Ubqln4, Egfr, Gucy1b2, Akr1c14, Prph, Tln1, Ctsf, Gckr,
Alas2, G0s2, Tent2, Fads2, Pgrmc1, Rack1, G6pc1, Tmcc2, Nsdhl, Serpini2, Nrep, Enpp3, Ube2l6, Plpp3, Atp6ap2, Mgst1, Alcam, Smad5, Maob, Usp18, Rpl10, Hsd17b6, Slc25a3, Acadm, Katnbl1,
Gsta2, Mxd4, Cyp2f4, Sqor, Cyp2c22, Samm50, Khk, Pts, Uso1, Vps51, Fbxw5, Atp5mc2, Nnt, Ca3, Rida, Banf1, Rps15, Hspa5, Ddc, Adora3, Tmem97, RGD1565157, Myh9, Fth1, Ppa1,
Fcna, Clpx, Fahd2a, Cyp2c6, Cope, Acox1, Eif4g2, Cdc50a, Fasn, Galnt11, Gbe1, Lman1, Pabir1, Slc22a18, Atp5po, Ugt2b15, Mrps23, Psme1, Cox7b, Enpep, Lage3, LOC100910973, S100a4, Pon1, Stmn1,
Mpc1, Cyp4f6, Prlr, Pnrc1, Gstm1, Perp, Aldh3a2, Ctsh, Abcb6, Pdia3, Glod5, Popdc2, Acaa1b, Gk, Znrf1, Flna, Map2k5, Anxa1, Slc25a25, Insig2, Srd5a1, Rbp1, Gda, Pgap6, Agpat2,
Cd36, Rab38, Slc46a1, Comt, Hmgb2, Tubb5, Psmd2, Pyroxd2, Vkorc1, Plac8, Fads1, Tln2, S100a9, CES5, Cox5a, Tacr1, Abcb11, Oas1k, Mrps7, Mif, P4hb, Arhgef7, Pnp, Isca2, Ldha,
Dnpep, Tsc22d1, Pecr, Tubb4b, S100a16, Acads, Ccdc126, Furin, Lyz2, Hnrnpm, Phb2, Plk2, Prg2, Srsf11, Hrg, Swi5, Csrp1, Med1, Secisbp2l, Slc39a4, Taldo1, Mbd3, RT1-Da, Nr1h4, Dcxr,
Mpp1, Atf3, Papss2, Hmga2, Gusb, Selenop, Btg2, Irf7, Copz1, Sult2a1, Mrps5, Rai14, Canx, Pklr, Fabp1, Ccl6, Dio1, Capn15, Ghdc, Serpina3c, Tyrobp, Kcna2, Adh1c, Ephx2, Plaat3,
Ppp1r3c, Abi1, Akr7a3, Tst, Prodh2, Otc, Hspe1, Cd74, LOC366772, Selenbp1, Pgrmc2, Txn1, Acsl1, Lhpp, Fmo1, Crem, Slc34a2, Sert1, Dhtkd1, Acly, Mtarc1, Mmp2, Faap24, Notch2, Pck1,
Apoa5, Dnajc15, Mag, Stac3, Mrpl15, Abcc6, Ces1c, Cpn1, Cyp7a1, Ltbp4, Acy1, Adra2b, Lrp1, Dpys, Ethe1, Hao2, Tmem14c, LOC100125365, Clec4f, C9, Xpo7, Adipor2, Urod, Cyp2e1, Dynlt3,
Ibsp, Terf2ip, Nlgn2, Asic3, Napa, Adtrp, Mlycd, Rrp7a, Hal, Abcc2, Scn4a, Acss2, Pebp1, Shmt2, Ehhadh

Set: Thioguanine-24 mg/kg in Corn Oil-Rat-Liver-5d
